# CLOCK

Organism: Homo sapiens
Source: Harmonizome dataset CM4AI KOLF21J CRISPRi Gene Perturbation Atlas
Set type: gene perturbation
Association: gene-gene perturbation associations by differential expression of gene A following perturbation of gene B
Measurement: gene expression by RNA-seq

clock circadian regulator. The protein encoded by this gene plays a central role in the regulation of circadian rhythms. The protein encodes a transcription factor of the basic helix-loop-helix (bHLH) family and contains DNA binding histone acetyltransferase activity. The encoded protein forms a heterodimer with ARNTL (BMAL1) that binds E-box enhancer elements upstream of Period (PER1, PER2, PER3) and Cryptochrome (CRY1, CRY2) genes and activates transcription of these genes. PER and CRY proteins heterodimerize and repress their own transcription by interacting in a feedback loop with CLOCK/ARNTL complexes. Polymorphisms in this gene may be associated with behavioral changes in certain populations and with obesity and metabolic syndrome. Alternative splicing results in multiple transcript variants. [provided by RefSeq, Jan 2014] (NCBI Entrez Gene Database, 9575)

Increased expression (250):
GJA3, TEX13B, NDST4, HORMAD1, RASSF10, ELSPBP1, GJB5, LRRC55, LYVE1, SIGLEC9, MUSK, ASPA, PRICKLE4, SPINK6, XPNPEP2, SPOCK2, TREM2, AKR7L, ZSCAN5B, GPR55, SLC26A1, IGFL3, HEATR9, BSND, CELF3,
TNFSF18, FLI1, MYO1A, CPLX4, TMC3, SP6, ITIH2, SPON2, GAD2, FAM9B, GPR78, NR2F2, IRX5, BMP5, IL2RB, GIMAP4, TNIP3, SLC9C2, CXCL2, TRPV5, TDRD9, CPB2, MEIKIN, SHE, NPIPA8,
BFSP2, GPD1, SPATA31F3, GIPC3, UNC93A, YIPF7, AVPR1B, PNLIPRP1, FRG2C, C20orf202, WDR64, HTR3E, PARVG, CLEC6A, GOLGA6L7, PLPPR4, EXOC1L, PRRT1B, CIMAP1B, H4C14, MYMK, EZHIP, DEFB131A, ARMH2, ELOA2,
G6PC1, CCN5, SDR16C5, ARHGAP15, C3orf80, MAG, BBS5, ITK, PCDHB12, MTNR1B, ACOT4, ATP13A5, RS1, ISM2, PLCXD3, CATSPER3, UROC1, BLNK, VCX3B, CLDN22, CDK5R2, KLRF1, LYLDT1, APOBEC4, RUNX3,
MYH15, IAPP, ADGRG1, SPDYE6, GABRR1, ITGB2, OR56A3, ERICH3, SLC4A1, RFPL1, KRTAP5-11, FNDC1, AMN, CLEC9A, FCRL3, GPR12, CEACAM16, IP6K3, OR13A1, TRIM29, CA5A, TMIGD3, CEL, VSTM1, GSTT2B,
PSKH2, APOC4, KCNF1, AKNAD1, PKDREJ, SULT2A1, RGCC, OLFML1, CAMK2A, EPGN, MAP3K19, SPATA9, CTAGE9, CLRN1, C8G, KLHL6, KLHL1, TBC1D26, PARP15, FCAR, SLX1B, RNF148, C10orf90, PSMA8, CITED1,
LRRC74B, GREM1, SERPINB3, C10orf105, KCNA5, IL27, CASQ1, WNT10B, DKK1, PLA2G5, CD84, LY6G6D, PPEF2, PAGE2B, CHRM4, WBP2NL, PDHA2, CD28, SLITRK6, RBBP8NL, MMP3, ZXDA, LGALS12, HHIPL2, FGF19,
ARHGAP6, SOS1, N4BP2L1, MARVELD3, ALKBH1, MARCKSL1, MRPL13, FUOM, MTUS2, LDLRAD4, CLNS1A, MDH1, COX6C, SLC6A8, UBAC1, WDR18, H4C16, LRRC28, INTS3, TMEM150C, CDKAL1, PPOX, GTPBP2, CNNM4, BRMS1,
IL17D, KLHDC3, MGA, ABCA13, UNC119, SLC7A6, MYBL2, CKMT1A, KANK4, ZNF865, ZNF587B, HSPH1, MTRF1L, ANKRD28, ESD, FAM124A, ASPNAT, MMGT1, ZNF652, ABCA12, LOXL1, POM121, ACSBG1, MAP2K5-DT, ARAP2,
MYOZ1, FAM43B, AFG2B, RABL6, PSMD2, GPAA1, MLH1, MORC4, GSS, HSD11B2, TMEM11, TMX2, ITPRIPL2, RAD54L, MSH5, MICALL2, ARSA, FGF23, PELI3, DAPK1, OTOA, CHTF8, CBR3, CASS4, ADAMTS17

Decreased expression (133):
- BMP1 (bone morphogenetic protein 1)
- DGKI (diacylglycerol kinase iota)
- SLCO2A1 (solute carrier organic anion transporter family member 2A1)
- TECTA (tectorin alpha)
- ABCA5 (ATP binding cassette subfamily A member 5)
- HPD (4-hydroxyphenylpyruvate dioxygenase)
- SLC47A2 (solute carrier family 47 member 2)
- CDH15 (cadherin 15)
- CRYGB (crystallin gamma B)
- VENTX (VENT homeobox)
- EID3 (EP300 interacting inhibitor of differentiation 3)
- BRICD5 (BRICHOS domain containing 5)
- CMKLR2 (chemerin chemokine-like receptor 2)
- KCTD1 (potassium channel tetramerization domain containing 1)
- GTF2IRD2 (GTF2I repeat domain containing 2)
- ZNF296 (zinc finger protein 296)
- PSMB6 (proteasome 20S subunit beta 6)
- CFAP77 (cilia and flagella associated protein 77)
- RALBP1 (ralA binding protein 1)
- MYL7 (myosin light chain 7)
- IRX3 (iroquois homeobox 3)
- TMEM272 (transmembrane protein 272)
- PRDM12 (PR/SET domain 12)
- STOML1 (stomatin like 1)
- MATCAP2 (microtubule associated tyrosine carboxypeptidase 2)
- LTF (lactotransferrin)
- NPFF (neuropeptide FF-amide peptide precursor)
- LECT2 (leukocyte cell derived chemotaxin 2)
- FLT3LG (fms related receptor tyrosine kinase 3 ligand)
- TLE6 (TLE family member 6, subcortical maternal complex member)
- GABRB2 (gamma-aminobutyric acid type A receptor subunit beta2)
- PLEKHG7 (pleckstrin homology and RhoGEF domain containing G7)
- PDE6C (phosphodiesterase 6C)
- TNFSF15 (TNF superfamily member 15)
- CSMD3 (CUB and Sushi multiple domains 3)
- GNRHR (gonadotropin releasing hormone receptor)
- SOST (sclerostin)
- FADS6 (fatty acid desaturase 6)
- GIPR (gastric inhibitory polypeptide receptor)
- P2RX1 (purinergic receptor P2X 1)
- CDH10 (cadherin 10)
- CAGE1 (cancer antigen 1)
- S100Z (S100 calcium binding protein Z)
- COX6A2 (cytochrome c oxidase subunit 6A2)
- CXCR4 (C-X-C motif chemokine receptor 4)
- PIH1D2 (PIH1 domain containing 2)
- KLK6 (kallikrein related peptidase 6)
- IGFBP7 (insulin like growth factor binding protein 7)
- DYTN (dystrotelin)
- EBF2 (EBF transcription factor 2)
- XKR6 (XK related 6)
- DIS3 (DIS3 exosome endoribonuclease and 3'-5' exoribonuclease)
- MAP2K4 (mitogen-activated protein kinase kinase 4)
- HYDIN (HYDIN axonemal central pair apparatus protein)
- LRRC26 (leucine rich repeat containing 26)
- COL8A1 (collagen type VIII alpha 1 chain)
- XXYLT1 (xyloside xylosyltransferase 1)
- RBPJL (recombination signal binding protein for immunoglobulin kappa J region like)
- UBE4A (ubiquitination factor E4A)
- XK (X-linked Kx blood group antigen, Kell and VPS13A binding protein)
- ANKRD26 (ankyrin repeat domain 26)
- ZNF791 (zinc finger protein 791)
- FASTKD4 (FASTK mitochondrial RNA regulator 4)
- RBM33 (RNA binding motif protein 33)
- DDX60L (DExD/H-box 60 like)
- CDC42EP1 (CDC42 effector protein 1)
- CALCOCO1 (calcium binding and coiled-coil domain 1)
- G0S2 (G0/G1 switch 2)
- NECTIN2 (nectin cell adhesion molecule 2)
- BCL11B (BCL11 transcription factor B)
- PUM3 (pumilio RNA binding family member 3)
- ABLIM2 (actin binding LIM protein family member 2)
- YOD1 (YOD1 deubiquitinase)
- MRPL34 (mitochondrial ribosomal protein L34)
- SLC35F6 (solute carrier family 35 member F6)
- XRN2 (5'-3' exoribonuclease 2)
- ZBED8L (ZBED8 like)
- COG3 (component of oligomeric golgi complex 3)
- ARHGEF18 (Rho/Rac guanine nucleotide exchange factor 18)
- PTX3 (pentraxin 3)
- OR6A2 (olfactory receptor family 6 subfamily A member 2)
- CREBRF (CREB3 regulatory factor)
- CAB39L (calcium binding protein 39 like)
- NPR1 (natriuretic peptide receptor 1)
- TMEM196 (transmembrane protein 196)
- TMPRSS9 (transmembrane serine protease 9)
- KITLG (KIT ligand)
- CNRIP1 (cannabinoid receptor interacting protein 1)
- TRANK1 (tetratricopeptide repeat and ankyrin repeat containing 1)
- EHMT1 (euchromatic histone lysine methyltransferase 1)
- NIPSNAP3B (nipsnap homolog 3B)
- C6orf62 (chromosome 6 open reading frame 62)
- CHRNB2 (cholinergic receptor nicotinic beta 2 subunit)
- GRAMD4 (GRAM domain containing 4)
- PRKD3 (protein kinase D3)
- ACSS3 (acyl-CoA synthetase short chain family member 3)
- CDK5RAP3 (CDK5 regulatory subunit associated protein 3)
- MTRFR (mitochondrial translation release factor in rescue)
- FRMPD4 (FERM and PDZ domain containing 4)
- NKAIN3 (sodium/potassium transporting ATPase interacting 3)
- GABRP (gamma-aminobutyric acid type A receptor subunit pi)
- USP53 (ubiquitin specific peptidase 53)
- WHR1 (winged helix repair factor 1)
- ZSCAN30 (zinc finger and SCAN domain containing 30)
- HES6 (hes family bHLH transcription factor 6)
- ZNF146 (zinc finger protein 146)
- MDN1 (midasin AAA ATPase 1)
- HPSE (heparanase)
- MRPS30 (mitochondrial ribosomal protein S30)
- OGFR (opioid growth factor receptor)
- ANK3 (ankyrin 3)
- ZNF415 (zinc finger protein 415)
- TNFRSF1A (TNF receptor superfamily member 1A)
- MUTYH (mutY DNA glycosylase)
- EPS15 (epidermal growth factor receptor pathway substrate 15)
- ILRUN (inflammation and lipid regulator with UBA-like and NBR1-like domains)
- ARF5 (ARF GTPase 5)
- DZIP1 (DAZ interacting zinc finger protein 1)
- DNPEP (aspartyl aminopeptidase)
- CDK1 (cyclin dependent kinase 1)
- CDKL3 (cyclin dependent kinase like 3)
- ZNG1E (Zn regulated GTPase metalloprotein activator 1E)
- TLE2 (TLE family member 2, transcriptional corepressor)
- C13orf42 (chromosome 13 open reading frame 42)
- IPO9 (importin 9)
- CEP95 (centrosomal protein 95)
- SUPT6H (SPT6 homolog, histone chaperone and transcription elongation factor)
- TBC1D2B (TBC1 domain family member 2B)
- PREX1 (phosphatidylinositol-3,4,5-trisphosphate dependent Rac exchange factor 1)
- NCOA5 (nuclear receptor coactivator 5)
- AGPAT1 (1-acylglycerol-3-phosphate O-acyltransferase 1)
- PDE4B (phosphodiesterase 4B)
- PXDNL (peroxidasin like)
